Set: BRD-K48221699
Species: Homo sapiens
Database: Harmonizome dataset LINCS L1000 CMAP Chemical Perturbation Consensus Signatures
Set type: small molecule perturbation
Association: gene-small molecule associations by differential expression of gene following small molecule perturbation
Measurement: gene expression by L1000 assay

Increased expression (226):
UGT2A3 GIPC2 KIF20B KIF20A ADGRL2 MVB12B VAMP1 PARM1 FZD4 PRUNE2 GLYAT BBOX1 ABCB1 EPB41L3 TDRD7 RPS28 TLK2 RNF128 FCER1G NYX SLC17A1 CEP43 ATOH1 ACE2 LRRC19
KIF15 BLM MAPK10 CCNF NOX1 ZFC3H1 GBA3 TYROBP GINS3 C2CD5 ANGPTL4 RAPGEF5 ORC1 PARP8 SIGLEC1 GPR153 KCNMB4 SKP2 TOR1A AOAH RSAD2 PPP2R2B SLAMF8 SATB2 AURKA
SLC22A13 ARHGAP44 COPS7A SPINK4 XKR8 ZW10 RNASE3 SLC17A3 AAR2 PGBD5 RIGI TUBB4B MOGAT2 TLR3 PRDM4 MSRA HJURP CIT SLC6A12 PGLYRP1 HAO2 CERS4 KBTBD11 SLF2 TLN2
SLC22A2 PTPRN2 B3GALT4 PTPRB KIAA1614 CCHCR1 POLQ A2M SATB1 CSF1R UNG ADCYAP1 BPTF KLRK1 IFIT3 ASPA SEC14L5 NDUFA9 TRHDE RNF186 PTGDR2 NDN DSN1 SULT1B1 OAS1
CYRIA RBM19 RNF130 SLC24A3 TBC1D31 LARS1 AFF2 XPNPEP2 CTDP1 ECHDC2 TEX15 CPNE6 TRIM37 TAF5L RIC8B KPNA2 PDGFD FANCC ATP11A KIAA0319L SLC2A9 NSUN5P1 SHBG IFFO1 ARVCF
SULT4A1 IL17RA INPP5J CLPX KHDRBS3 HELLS ERCC6L MGAT4A RHOBTB2 PLEK TMEM35A CRHR1 HMG20B NKG7 PNMA8A TOP2A P2RY6 SETD3 TARP TMEM115 AFG3L2 VGLL4 SLC13A1 MX1 TBK1
PSME3IP1 TGS1 BRME1 MATK NDUFA1 CCL2 NDRG4 MX2 NOL11 CCDC71 FTO KHK MC2R IFI27 TNFSF10 GAL3ST4 SNTB2 PSMD3 NAT8B MNDA SRSF5 BHMT PARP2 WBP11 NEMP1
ZNF507 CDH3 HOXA4 DENND2D SSX2IP PTPRD PAXBP1 CRYAA NCAPG2 SSTR3 TPMT GOLGA8H SLC22A6 PRDM14 YPEL1 CIAPIN1 FEM1B YARS2 CCL8 MUC3A AMH VWA5A ARMC8 KIR3DL1 TMEM51
TIAM2 KCNK12 PRODH CNP E2F4 SLC6A8 TRIM52 PRRG4 URB2 SLC15A3 MED13 ZNF536 PRMT2 RDH5 GSPT2 SUZ12 NOX4 CENPF SNX10 CLCA1 IFIT1 GDPD5 SLC12A3 SLC22A11 FAM13B
HMGB3

Decreased expression (172):
SERTAD3, C4BPB, IL2, PDXK, HTRA2, UBASH3A, HOXC13, TCP11L1, PTGES, ACVR1, IL4, NFKBIE, CBS, CR2, CNKSR1, CYB5R1, F5, DNASE1L1, TPD52L1, AKR1C2, CFH, PEA15, SLC43A3, HS3ST1, S100A3,
TM4SF4, PORCN, ARL4A, IL27RA, SLC29A2, GABRP, SNAI2, TMEM156, LAPTM4B, ALCAM, IL17A, IL21, DDIT4, MAGEA3, DUSP2, RIOX2, SIM2, EIF4EBP1, ICOS, VTN, LEPR, PFDN2, MID1IP1, STAMBP, PAPSS1,
SPANXD, PTPN14, TWIST1, G0S2, TMEM8B, SERTAD2, EMP1, MAGEC1, AKR1C1, YIF1A, MLPH, ATP6V0A4, OXSR1, SERPINA10, IL3, NADK, SRR, TPTE, TMC5, B4GALT1, DKK1, GNPDA1, SH3TC1, ZNRD2, ABCC3,
PIAS3, POPDC3, DGKA, EHF, PSCA, AZI2, SH3BGR, VGLL3, PHLDA2, FZD7, PSMG1, ULBP1, EFEMP1, GRB14, ZNF79, PRR4, RNF141, XBP1, SLPI, FOXA2, STATH, AHR, CD40LG, CYP1B1, BDNF,
GFPT1, CBLB, PGAP6, PLK3, LAMB3, KAT8, MAVS, HLA-DMA, G6PD, POMZP3, RIPOR1, RRP7A, NCBP2, RPL3L, SHMT2, HDGF, MACROD1, NFATC1, UXS1, KHNYN, LIF, SLC15A2, IVNS1ABP, UBFD1, TMEM185B,
FCMR, GLOD4, MAGEA12, TANC2, CDK16, VPS37B, AARS1, HLCS, EXT1, LARP6, PACS1, APOC3, AMIGO2, DOCK5, EMILIN2, KLHL12, PKM, NUPR1, FSTL4, OARD1, PLEKHA6, MMP19, EGR2, MUC5B, AMELY,
WFDC2, IRS1, DLX5, CGREF1, GSTO1, PRDM13, FHL3, WSB2, DNAJB1, TCHH, NCF2, TRIM16, DLX6, PARVB, PRB3, SERPINE2, NUDT3, SEMA3C, CD52, PLEKHS1, DMBT1, SEC14L1
